Set: Eif1A Impair Rps3 Rps10 GSE116982 1
Species: Mus musculus
Database: Enrichr library RNAseq Automatic GEO Signatures Mouse
Study: GSE116982
Set type: genes differentially expressed between conditions of a GEO RNA-seq study

Up-regulated or higher (250):
1600012H06Rik, Aars1, Adh7, Aen, Agfg1, Anapc16, Arglu1, Arih2, Arl4c, Armc1, Arrdc4, Asf1a, Asns, Atf4, Atf5, Atg3, Atg5, Atp2a2, Atp6v0a2, Aven, Azin1, B4galt4, Bcat1, Bdnf, Bid,
Brd7, Bzw1, Cacul1, Cacybp, Cars1, Ccdc86, Ccn1, Ccnd1, Ccnd2, Ccng1, Cct4, Cdc73, Cdk12, Cebpd, Cebpg, Cggbp1, Chac1, Chchd3, Chchd4, Chn1, Cop1, Cpsf2, Crls1, Csf1, Csnk1a1,
Dctd, Dcun1d5, Ddit3, Ddr2, Ddx21, Dis3, Dph3, Dr1, Dusp4, Ebna1bp2, Eif1, Eif2ak2, Eif4g2, Eif4g3, Eif5, Eps8, Etf1, Ets1, Exosc1, Faf1, Fam107b, Fam149a, Fam177a, Fem1b, Fip1l1,
Fosl1, Frrs1, Fsaf1, Gars1, Gch1, Gclc, Gclm, Gkap1, Gm15501, Gm42878, Gpatch4, Gpt2, Gspt1, Gtf2h1, H2-D1, Hbegf, Heatr3, Hmga2, Hnrnpdl, Hspa4, Hspa9, Hspe1, Ifrd1, Inip, Irf7,
Iws1, Jun, Kcmf1, Klf4, Klf6, Klrg2, Kmt5a, Kpna4, Kpnb1, Larp1b, Letm1, Lrrfip2, LTO1, Lyset, Macir, Map3k7, Mapkap1, Marchf5, Mark3, Mars1, Mcrip2, Mettl16, Mob1a, Mgat2, Mrpl47,
Mtdh, Mthfd2, Mtrr, Mybbp1a, N4bp1, Naa50, Nadk, Nars1, Nemf, Nhp2, Nip7, Myc, Nop14, Nop56, Nop58, Nrg1, Nsa2, Nsun2, Oas1a, Oas1g, Oasl1, Odc1, Orc2, Orc4, Pa2g4,
Pafah1b1, Pakap, Pard3b, Pdap1, Pde12, Phf10, Phlda1, Plaur, Pno1, Poglut2, Polr3e, Ppp4r2, Prkar2a, Prmt3, Prx, Psat1, Psd, Psph, Ptp4a1, Ptp4a2, Pura, Rab10, Rab22a, Rab39b, Rad23b,
Rae1, Rai14, Rbm28, Rbm4, Riok3, Rnf149, Rpl22, Rpl35a, Rpl4, Rpl5, Rrp8, Rsad2, Rxylt1, Sema3e, Senp2, Serp1, Sesn2, Set, Siah2, Slc16a1, Slc25a33, Slc35b1, Slc6a8, Slc7a1, Slc7a6os,
Snx11, Snx19, Snx5, Socs5, Spryd7, Srm, Srsf6, Stat1, Stc2, Stk39, Stx3, Styk1, Suv39h2, Tars1, Tcea1, Tdrp, Tfdp2, Thap1, Thap12, Tial1, Tlk2, Tma16, Tnfrsf12a, Tomm70a, Tpt1,
Traip, Trib3, Trip13, Trmt10a, Trmt6, Txnrd1, Ubxn4, Upf3a, Usp36, Utp20, Vps36, Vps37a, Wars1, Wasl, Wdr4, Wdr43, Wdr77, Xpo7, Xpot, Yars2, Ybx1, Yrdc, Zfand5, Zfp91, Znrf2

Down-regulated or lower (250):
1700003F12Rik, Abi3, Acss2, Ak1, Aldh3b1, Aldoa, Aldoc, Anapc2, Angptl2, Ano1, Anxa6, Aoc3, Apba3, Apln, Aqp1, Arap1, Arhgef19, Atat1, Bgn, Bnip3, Bsg, Btd, C1qtnf6, Ca9, Cacna1g,
Cacnb1, Cacnb3, Capg, Card19, Cavin3, Cbr2, Cd248, Cd82, Cda, Cers4, Chst12, Cish, Ckb, Clip3, Col16a1, Col1a1, Col1a2, Col3a1, Col6a1, Col6a2, Copz2, Cotl1, Crip1, Crip2, Crlf1,
Csrp1, Csrp2, Ctdsp2, Cyb5r3, Dalrd3, Dbn1, Dbp, Dcxr, Ddah2, Des, Dhcr24, Dhcr7, Dipk1b, Drc5, Ech1, Ecm1, Efna2, Efna4, Egln3, Ehd2, Eif1ax, Emilin1, Emp3, Eno1, Eno1b,
Entrep3, Epn3, Ercc2, Esyt1, Eva1b, Fads1, Fam114a1, Fbxo2, Fcgrt, Fdft1, Fdps, Fmod, Galk1, Gamt, Gapdh, Gchfr, Gm10175, Gm10263, Gm12481, GM43738, Gm7293, Gp1bb, Gper1, Gpi1, Grhpr,
Gsn, Gstm1, Gstt1, Gstt3, H1f10, H2ac13, H2ac23, H2ac25, H2ac7, Hacl1, Hcfc1r1, Hdac5, HIST1H2AP, Hk1, Hmox2, Hspa1a, Hspb1, Htra3, Dap, Idh2, Ifitm2, Igsf8, Jup, Kazald1, Kcnh2,
Kcnn1, Kdelr1, Kdelr3, Krt19, Ldha, Lmod1, Lynx1, Maged1, Maged2, Map1lc3a, Map4k2, Mapk3, Matk, Mfap2, Mgp, Mgst3, Mif, Mpg, Mpnd, Mtch1, Mvk, Myo1h, Ndrg2, Ndufv3, Nicol1,
Nol3, Cnp, Nptxr, Nrtn, Oaz1, Olfml3, Oplah, Id3, P4ha1, P4ha2, Paqr7, Pbxip1, Pcolce, Pdk1, Pdlim4, Pef1, Pfkl, Pfkm, Pgam1, Pgk1, Pgm2, Pik3r2, Pink1, Pkm, Plcd1,
Plp2, Pmvk, Ppfia3, Ppp1r14a, Prdx5, Prrx2, Prss57, Ptger1, Ptms, Ptov1, Pxmp4, Rab3a, Rab3b, Rab3d, Rab3il1, Ralgds, Rasa4, Rasl10a, Rcn3, Rdm1, Rgs12, Rnd2, Rras, Rxra, S100a4,
Samd14, Sardh, Scand1, Scd2, Scube3, Scx, Selenom, Sema3b, Sema3f, Serpinf1, Sfxn3, Sh2d3c, Sh3bgrl3, Shf, Slc16a3, Slc25a1, Slc2a1, Slc35b2, Slc38a3, Smpd5, Acat2, Spon2, Stard10, Tbcc, Tcf7l1,
Tead2, Tecr, Tgfb1i1, Tgfb3, Tgfbi, Thra, Ticam1, Tmem119, Tnfaip8l1, Tpi1, Tpsg1, Trpm4, Ttyh3, Tuba1a, Ucp2, Urod, Usp11, Vill, Vwa1, Wnt11, Wnt4, Wnt6, Ypel3, Zfp524, Zfp703
